Organism: Homo sapiens
Source: Enrichr library LINCS L1000 Chem Pert
Set type: genes differentially expressed after treatment with a drug or compound
Resource: https://clue.io/

Up-regulated or higher (196):
ACSBG1, ADCYAP1, AGER, ALG12, ALPL, AP1S1, APOA1, APOBEC3A, APOBEC3B, APOD, ARHGAP19, ARHGEF4, ARSD, ART3, ASAP2, ASB4, ASCL1, ASMTL, ATP6V0A1, ATXN10, ATXN2L, BABAM2, BBC3, BIK, BTBD7,
C2CD2L, CAPG, CAPN10, CAST, CCL17, CCND2, CD163, CFH, CLN8, CLOCK, CMTM6, COX7C, CPNE6, CRAT, CYP1A2, DAPK1, DKFZP434A062, DNAJC22, DPT, DPYSL4, DTX2, EEF1D, ENDOU, EPHX2, FXYD7,
G3BP2, GALR2, GOLGA1, GPRASP3, GRK6, GSAP, H2BC5, HAB1, HAX1, HBB, HERC6, HIC2, HNRNPA3, HSPA13, HSPA1L, HSPB6, HTR2C, HTR3A, ID3, IDH3G, IER3, IFNA14, IFNW1, IFT122, IGF1R,
IGFALS, IL12A, IL15, IL27RA, IMPG1, IPPK, ISYNA1, ITCH, ITGA2B, ITGA4, ITGB3, ITIH4, ITPKC, JAG1, JUN, KARS1, KAZALD1, KCNA2, KCND3, KCNH4, KCNJ12, KCNK7, KDM4A, KIF5B, KIR3DL1,
KIRREL1, KRT10, KRT5, LDB3, LGR4, LHCGR, LILRB3, LONP2, LOX, LOXL2, LTBP3, MAB21L1, MAGOHB, MAPKBP1, MEAK7, NEU2, NOS2, NOX1, NPAS1, NR2F6, NR3C1, NR3C2, NR4A3, NRP2, NRXN2,
NUDT2, OCEL1, OGT, OPRPN, P2RY2, PATJ, PAX4, PDGFRA, PEG10, PGAM1, PGGT1B, PHC1, PIP4K2A, PITPNM1, PLEKHH3, PMPCA, PNLIPRP2, PNP, PPFIBP2, PPIA, PPP2R5D, PRAMEF11, PRAMEF12, PRDM5, PRDM9,
PRKCI, PRKX, PROM1, PRPF18, PRR14, PRR16, PTMA, PTN, RAB3GAP2, RARB, RIPOR1, RPA1, RPS6KB1, RRAGA, RREB1, RRP12, SEC63, SIGLEC8, SMYD3, SPICE1, ST3GAL6, STK38L, TAFAZZIN, TAPBPL, TBC1D1,
TCP11L1, TDRD3, TEAD3, TEDC2, TF, TFDP2, TGM3, TMEM70, TP53AIP1, UBE2C, WASHC3, WFDC8, WNT7A, WSB1, WSB2, YME1L1, ZBTB24, ZNF335, ZNF787, ZNF83, ZWILCH

Down-regulated or lower (231):
BMPR1A, ELF5, TRAPPC6A, TCERG1, NENF, ARMC8, CYP27B1, IGF2R, CHN2, ERAP1, RFC2, AP1S2, CREBZF, IARS2, HTR3B, CLPX, RHOV, ATAT1, TFDP1, GDNF, CD3G, SPAG7, EDNRB, ADAM22, CENPC,
CREBBP, YJU2, CRB1, BABAM2, ALDOC, LYRM9, APOC2, AKAP13, CACNB3, DNAL4, CHD7, RPIA, ENTREP3, GPATCH2, DIAPH1, GPR161, AASDHPPT, GPD2, SUPV3L1, AGRP, MYL9, FFAR3, SLC25A14, GPKOW, CCHCR1,
CROCCP2, ADCY2, TMEM109, DDX19A, AAK1, GHITM, FBXO9, EPHA3, FBXW12, FAM13A, ANXA5, CD47, POLD4, GTF3A, CD6, AVPR1A, NOTCH1, HMG20B, BRD3OS, SLC35A1, ZNF451, SATB1, CLDN11, ATP8B4, CYLD,
HIF1AN, CCDC93, CMKLR1, DMAC2L, SMNDC1, RAB3GAP1, ACHE, GRIK1, CREB3L2, CSH1, BECN1, HLA-B, EGFL6, ABCG1, CAMLG, EVX1, ENY2, TMEM97, RPN1, ESR1, TASOR2, CDC42EP2, TSR3, GNPDA1, EML3,
GGTLC2, CTF1, TAOK2, CASKIN2, ANKRD10, KHDC4, NRAS, METRN, CDC42BPA, FGF18, CAPNS1, HFE, CALU, CALML4, HTATSF1, NNT, C12orf43, GPX7, COL9A2, DSN1, CASP3, ANKRD55, RASGRF1, ARIH2, CCT8,
ARHGAP25, CNOT4, ARHGAP32, PSIP1, ANKRD12, CISD1, FBXO11, CLN3, DEGS1, IPO13, CD48, CNIH1, GNA12, ADCK2, DUSP14, FTCD, CALCA, ARID5B, ARHGAP28, ADAM11, TRAK2, CREB3, DHX34, DSCC1, AKT3,
CA12, PSMD2, ADRA1A, ANGPTL2, AGK, ANKRD36BP2, ASMT, HROB, ARRB2, ADORA1, ARID3B, CTRL, IQGAP1, ATP2C1, CCNT2, IFNA2, FKBPL, FUBP3, GADD45A, TXNL4B, SORBS3, EXO5, BRD4, CD81, BSPRY,
DLEU1, LSM14A, OXA1L, GAL, LIPA, FAM186A, STAT5B, AQP3, KLHL21, CALR, FUT7, GCNT3, C2CD2, HDGFL3, CRBN, MNAT1, AMBRA1, BACH1, HLA-C, SYP, CALM1, GRIN1, HIKESHI, GFER, ATF7IP,
USP14, RALA, CD4, KLF9, ACVRL1, ETFB, FGFR1, NPC1, TMCO1, CDT1, CBS, BMS1, EED, ADSL, CPSF1, FCGBP, MAP2K5, B4GALT1, ASB1, GINS3, TSPAN3, CHTOP, CNDP2, ATP9A, FGFR2,
CYP20A1, CACNA1I, BCAT1, EP300, GNAS, JADE2

Set: CPC006 MCF7 24H-16-hydroxytriptolide-0.08
